Gene set: CRCGN017_MCF10A.WT.HP_24H:E14
Species: Homo sapiens
Database: Harmonizome dataset Carcinogenome Chemical Perturbation Carcinogenicity Signatures
Description: emodin 16.83 um perturbation at 24 h in MCF10A.WT.HP (Carcinogenome)
Set type: small molecule perturbation
Association: gene-small molecule perturbation associations by differential expression of gene following small molecule perturbation
Measurement: gene expression by L1000 assay

Increased expression (390):
SNAP25, WIF1, GFPT1, GLRX, MTHFD2, AARS1, KCTD5, NUCB2, PTGS2, DDX10, PSAT1, SLC3A2, LOC128125814, SYT1, CTSL, POLD4, SLC7A11, CCNA1, GARS1, TXNRD1, SRP54, MYLK, XPOT, PCK2, AGR2,
SLC1A4, GFOD1, TRIB3, CARS1, PYCR1, SLC12A5, PHGDH, ARHGEF2, RAB11FIP2, CASP2, EAPP, EDEM1, FYN, PRKCH, CXCL2, CEBPG, NSG2, FBXO7, COPB1, SSR3, CDK7, ATF4, CDPF1, YARS1, EPRS1,
DNAJB9, CHIC2, IARS1, TBC1D19, ASNS, SCFD1, STT3A, TARS1, EIF4EBP1, ITGA10, SARS1, VSIG2, COPG1, RBFOX1, TAC1, PIEZO2, GAA, MARS1, IFRD1, CHMP4B, RAB11FIP5, CHAC1, TAGLN3, ARFGAP3, HMGCL,
DOCK5, GOLT1A, NT5E, NTM, CCDC92, ACTA2, CCDC90B, TMEM260, HERPUD1, SNX6, HMOX1, ITCH, ACTG2, ALAS1, ANKRA2, NPTX1, STMN2, PFDN2, SERPINE1, CALCOCO2, NLRP4, GRB10, HSPA5, P4HA2, EGR1,
SV2B, MAP1B, RPF1, UFL1, TGIF1, PPARG, EIF4A2, SYN1, ZNF862, EFEMP2, GTF3C3, TBC1D5, PRKRA, CXCL8, SLC35G2, LYRM1, FTL, VSNL1, SMARCAL1, SHMT2, LARP6, LOC127933115, MYH9, UFM1, CALU,
ACTMAP, AK5, STXBP1, PRRC1, SSH1, ECM1, ZFAND1, IFI6, NGLY1, FHL2, IBTK, ITPRID2, SLC1A5, SPTSSA, FER, CCNB1IP1, MANF, SQSTM1, DNAJB2, IL1A, DGKD, RGS7, BBX, NDEL1, ZNF638,
ZNF286A, ARCN1, NMNAT2, ARL4D, BDNF, PSMA6, MOSPD2, NANS, HDLBP, DNAJB4, PRAF2, MAFG, PRPF39, STX1A, DYNLT3, EMX2, NBAS, FAM168B, EIF1, SLC35B1, TERF2IP, RUNDC3A, R3HDM2, LETMD1, TAF12,
KCNG1, CLDND1, SERINC3, NOS1AP, GOLGB1, MAP4, NSF, PJA2, ZBTB38, SEMA3B, TGFBR2, ACOT13, GNB5, CAMTA2, GABRA1, CDK17, CRYM, ZZZ3, SNAP91, CASK, SCCPDH, GCLM, BSN, SSR1, AZIN2,
ARMCX3, STX5, ENOX1, CUL4B, TBX21, RALGAPA1, AGTPBP1, TBL1X, SLC17A7, ELP3, EGR3, ADO, PLCD1, CLIC4, TMEM94, NFE2L1, RANBP9, PLOD3, DRAP1, SEMA6D, TRIOBP, STX16, PENK, UQCC1, ECH1,
ABCG1, TMEM47, APLP1, SLC6A1, WFS1, GORASP2, USO1, UBXN7, TSG101, SERPINB2, ZMAT3, RAP1GAP2, TES, MMP24-AS1-EDEM2, SEC31A, GRIA2, METTL25B, SNW1, KIF21B, SCRN1, AKIP1, BCL10, CRELD1, CNOT7, GRIN2C,
OSMR, COG5, PCSK1, MPV17L-BMERB1, EIF2S3, FGD1, SPATS2, TRIP4, CACNB2, SLC2A10, FOSL1, GABBR2, PGM3, STAMBP, KIR2DL5A, ZBTB20, MT1G, CHGB, INPP1, CREB3L2, GALE, RTCA, IGF2BP2, LOC128125822, ATP6V1G2,
BUD31, CALB1, LRP10, KIAA0513, TCHH, NUBPL, HLA-A, CEP63, IQCB1, RABL3, SETD5, AKT1, STEAP1, CEP112, SCMH1, BCL2L2, CDK2AP2, CTAGE8, NAV3, CXCL3, EREG, RWDD2B, ATF6, CSGALNACT2, GCNT1,
MICAL2, KCMF1, GNAQ, SPX, FN1, RAP1GDS1, SH3YL1, CAMK2N1, NIBAN1, STRN3, RAB3GAP1, ABI2, GABRB1, SQOR, ASH1L, VAMP2, SULT4A1, NCALD, UAP1, ARHGAP24, IER3, EIF2S2, IFT20, WARS1, DKK1,
MACF1, IL1B, RAP1GAP, SEC13, NRN1, PTCD2, LANCL1, CEMIP, NPY, ANO1, FUT8, MT1H, ULBP1, LOC124907782, GRM3, FKBP14, HP1BP3, SERTAD2, TSPAN7, TRIM16, GTF2E2, RABGGTB, LPAR1, RCN1, ASCC1,
MAP2K5, GBE1, SLC17A1, DDX50, SLC67A1, UNC50, INA, THOC2, LOXL1, PMS1, ASAP2, HSPA13, AGPS, NIT1, CCSER2, HAX1, ETNPPL, KIZ, SCRG1, VPS11, SLC38A1, GNG3, IL1RAPL1, UBE2L6, JOSD1,
INHBA, MOG, AXL, PTPN12, HDAC4, LGI1, PPIE, OLAH, HSD17B3, ARF4, SRP19, HMGA2, APLP2, CDKL3, NARS1

Decreased expression (396):
MSMO1, SGK1, HOXA5, CD320, TMEM50A, SLC5A6, S100A8, RHOT2, INSIG1, S100A4, CD81, NT5DC2, POLE2, MYBL2, PCNA, SNRNP25, CD44, DCK, PRR15L, CDC45, TRIP13, STUB1, STMN1, MCMBP, TEDC2,
RALGDS, SMNDC1, PIGQ, PMM2, GINS2, LUC7L, TMEM109, ZDHHC6, MYO19, GINS3, TK1, MREG, MCM3, FEN1, TMEM51, ELAC2, LCMT2, PYCR3, NAA10, SPIN2B, TSR3, ALDOC, GTF3C2, EFNA4, POLR3K,
ELOVL6, ZBTB24, GTF3C5, CENPC, CENPM, HMGCS1, CLN6, HOXA6, ASF1B, KBTBD4, USP19, KIF18B, TMEM160, ERCC6L, WRAP53, SRSF2, DTX2, DNMT1, ACP5, TNNT3, CORO1A, CYP4B1, SNN, SH3D19, SLC39A1,
UBAC1, ICE1, CLEC7A, LOC100533997, COA3, YJU2, ZNF813, MCM10, RPA3, PARP1, MAFB, KRT14, POLR2L, TCEA2, NSDHL, LSM5, MCM5, MPC2, OAZ2, PPP4R3B, MLST8, RABL6, ADI1, RFC3, CCDC47,
POLD1, LMNB1, CTDP1, CCDC69, CDC42EP4, JPT2, NPL, GPD1L, SOCS1, GMNN, POLA2, PSRC1, BIRC5, MRPS34, TIMM17B, ARHGAP11A, GRTP1, TSPAN6, TBL3, RIPK4, CNKSR1, PFKM, MVD, NLGN4X, GTF2A2,
SLC2A6, CAPZB, EIF5, HDAC3, ZNF207, SCARB1, PLTP, ZNF107, CHAF1A, PIM2, TNNI2, KCNMB4, GCHFR, TRIM24, RBL1, NUP85, ANTKMT, GGA2, WDR77, SURF2, OIP5, NAGPA, COMMD9, KRT13, THAP11,
ATAD3A, DNAAF5, PSMA2, DFFB, GPN2, ANXA2, PGP, CENPX, PSMB10, HOXA4, SMPD2, CHAF1B, AGL, NASP, KPNA3, NUP160, DHFR, PRPF31, E2F2, CCNF, E4F1, PGAM4, DCAF15, MCM4, TELO2,
CIAPIN1, FDFT1, BRD9, DTYMK, DDX19A, EDAR, FAT2, PARPBP, MAGEA12, RASSF7, SLC61A1, KCNA3, DSCC1, REX1BD, NUDT15, ABCA3, CYCS, PSME3, TRMT2A, DUOX1, FASTKD5, CD48, UNG, CEP131, PRR7,
GALP, GET3, LPCAT3, CAPN15, URB2, ZNF174, MCOLN1, ASB6, SHMT1, POU2AF1, MRPL19, MAGEA1, FOXM1, CSK, TYRP1, SLC46A3, LRIG1, C1QA, MTMR12, SRD5A1, FJX1, GPS1, SYPL1, PGRMC1, TMEM70,
VAV1, TAGLN2, ZNF180, CIAO3, COX16, BRCA1, JMJD7, USB1, DNMT3B, CLN3, OAT, CHMP1A, MRPL30, DGCR6L, GLUL, G3BP1, PLEKHF2, VAMP8, ZGPAT, INAVA, MSL1, ZNF263, ABHD11, AGPAT2, CRYZ,
DHCR24, FASTKD3, FUZ, FABP6, LAPTM4B, TWIST1, P2RY2, PRMT7, QTRT1, PLEKHA8, CHPT1, DNA2, CTCF, SLC2A5, NTHL1, ATAD2B, EDC4, USP5, DDX49, CHAD, ARID4B, DDX39A, KIF11, LUM, HLA-DPA1,
SZRD1, GMIP, PIK3R3, RPUSD2, KIF22, DDX11, LILRB4, DCTPP1, SYNE2, MCM9, PFN1, LSM6, CCL19, NDUFS6, SMPDL3B, PMVK, OSBPL11, BCL7C, CCT5, ARHGAP8, GGA3, ELL3, ZNF200, DNASE1, SPPL2A,
IKBKE, LBR, PDGFRL, RAD54L, HNRNPM, MAP3K14, TMEM131L, BRCC3, FUT2, TDG, HSPA14, TLR1, RFWD3, MYH2, RRM2, TBC1D10C, SRSF3, SUV39H1, NUBP2, NCAPH, AURKB, PDZK1IP1, NUDT1, APOA4, SLC29A2,
E2F1, SAMHD1, NOC2L, DHX29, PCIF1, MCM6, CDKN2B, LSP1, PNRC2, C1QB, CD37, ZNF274, ASB9, PGC, HMGCR, ESRP2, PPAN-P2RY11, MCM7, TNFAIP2, SERHL2, IDI1, MSRB1, NUSAP1, MTG1, NCAPD2,
AMPD1, SUPT4H1, MFN2, POU5F1, CSAG2, CHD9NB, HSBP1, DRC4, ANAPC15, RAD54B, SRRT, CLEC16A, LILRA6, POP5, SNAPC4, DHX38, AMDHD2, EMP3, ANKRD10, ASL, ZNF544, CYB5R1, HRAS, ZNF35, ITGAE,
HMGN2, KIF20A, CDK4, ZNF276, SARS2, SPC25, SESN1, GEMIN6, DNAJC11, RPP38, TUSC2, MYBPC2, CDC6, PLEKHJ1, PNLIPRP2, COG2, NCLN, MED21, SERPINF1, H2AX, MED22
